Organism: Rattus norvegicus
Source: Enrichr library DrugMatrix
Set type: genes differentially expressed in rat or human cells and tissues after a compound
Resource: https://ntp.niehs.nih.gov/drugmatrix/

Up-regulated or higher (339):
Mgat1, Lactb2, Sars1, Ephx2, Ctsf, Ankrd37, C5h1orf210, Lamtor1, Cltc, Ccdc12, Nt5e, Selenoh, Tarbp2, Npm1, Cox5a, Rrp7a, Jun, Prc1, Bles03, Dnajc15, Nr1h4, Serf2, Fth1, Mrps33, Polr2f,
Hprt1, Prdx1, Crb3, Trim35, Hspbp1, Gucy1b2, Dusp7, Rgs2, Serpina3c, Trappc5, Ndufa10l1, Psma2, Babam2, Zfp36l1, Acadm, Uqcc2, Slc25a25, Comt, Apoe, Khk, Pyroxd2, Cela1, Rpl39, Pcca, Selenow,
Calml4, Stmn1, Tff3, Pacc1, Uap1l1, Flna, Park7, Dlc1, Eif3h, Arf4, Ptpa, Scn1b, Gsta2, Scp2, Gclc, Sdhd, Hypk, Cept1, Rab17, Thnsl2, Ca2, Tuba1b, Pef1, HIST1H4B, Tst,
Txnip, Gpx3, Rpl10, Cops4, Cmpk1, Ipo7, Fuom, Selenop, Galnt11, Ldhal1, Hp, Gem, Ciao2a, Slc3a1, Ezr, Pebp1, Gsta3, Wdr11, Slc25a4, Fbxw5, Neurl2, Gamt, Vkorc1, Psmc2, Bud23,
Echdc2, Sod2, Lrp2, Fgf9, LOC685548, Acsl4, Iah1, Cndp1, Ubl3, Washc3, Ywhah, Pmpca, Arf5, Coprs, Dus1l, Auh, Grpel1, Ppp2ca, Ndufa5, Rbp1, Trappc1, Selenof, Cand1, Wbp2, Ssr2,
Cstb, Dpp4, Pah, Ugdh, Timm23, Slc37a4, Cwc27, Slc40a1, Smim7, Rps17, Scoc, Fbp1, Pnrc1, Hexa, Atf3, Pdzk1ip1, Hspe1, Prss8, Cpa3, Hspa8, Snrpb, Cnn3, Mrps5, Decr1, Tmem252,
Abhd17c, Lrpap1, Akt2, Dohh, Abcb6, Anxa1, Psmb3, Cope, Eif4a1, Churc1, Tagln2, Picalm, Polr2i, Acsm2, Luc7l2, Depp1, F3, Bola3, Rps6, Tbca, Dpp7, Cnot7, Adamts1, RGD1563521, Arl1,
Atp5f1d, Cltrn, Idh3g, Txn1, Ccdc126, Klk1b3, Cdc50a, Tmem205, Tm9sf1, Ap2m1, Ube2b, Rps11, Cd99l2, Inmt, Dlat, LOC103690178, Sephs1, Rnf10, Ndel1, LOC690109, Cryz, Rab11fip5, Cyb5a, Ctsd, Cdk1,
Psma5, Mrpl32, Eif5, Cops6, Rab5if, Scnm1, Gnb1, Pex39, Dusp11, Gchfr, Dram2, Rps20, Tceal9, Skic8, Calm3, Psph, Srsf11, Acsl1, Prdx2, Mrps11, Plpbp, Hspa5, Ddc, Pdcd2, Gstp1,
Nptxr, Mpc1, Rab11a, Tpt1, Atp6v1a, Lsm5, Nat8f3, Cib1, Mif, Cyp51, Actl6a, Haao, Rnasek, Gadd45a, Snx3, Pld2, Hspbap1, Akr1a1, Psmb7, Hpn, Aadat, Acadl, Timm13, Krt7, Cfl1,
Herpud1, Plac8, Higd2a, Phpt1, Tmem256, Crem, Tnfsf12, Tfrc, Rpl12, Cggbp1, C18h18orf32, Nipsnap1, Hadh, Eif2s1, Gnmt, Coq3, Ctsl, Fahd2a, Calm2, Mmp14, Sec11a, Cox7b, Use1, Btg2, Zfp354a,
Glb1, Tsc22d1, C7h8orf82, Odc1, Fxyd2, Trpm7, Tcp1, Bpnt1, Fmc1, Glyatl2, Sctr, Bex3, Bsg, Nfe2l2, Rnf5, Kgd4, Tns1, Gfm1, Cycs, Prkra, Perp, Puf60, Acsl3, Bola1, Vamp5,
Hnmt, Ivd, Slc22a2, Alb, Cisd3, S100a16, Napa, Pccb, Rps8, Zfp36, Rhoc, Timm17b, Kifc1, Marchf6, Atp5mc2, Tgm2, Tmem11, Rpsa, Agxt2, Aspa, Ethe1, Sult1e1, Apoc1, Acat1, Psmb10,
Slc25a10, Rps15, Per1, Slco1a8, Acadvl, Ndufb11, Rps10, Acly, Mrpl15, Gdi2, Dcxr, Sertad1, Mecp2, Nme1

Down-regulated or lower (261):
Abcc4, Abhd14b, Acss2, Acy1, Agrn, Ak3, Ak4, Akr1b1, Akr7a3, Aldh6a1, Amfr, Anapc5, Anpep, Anxa5, Apcs, Araf, Arhgdib, Atp5f1a, Atp5f1c, Atp5mc1, Atp5mc3, Atp5po, Atp6ap2, Bach1, Bckdhb,
Bkgd, C13h1orf116, C17h6orf62-ps1, C1qbp, Calb1, Canx, Capg, Casr, Cavin1, Cbx6, Ccni, Cd63, Cd74, Cdc42, Cdkn1c, Ces1c, Chd3, Chpt1, Chst10, Cisd1, Clcnka, Clk4, Clns1a, Clp1, Clpx,
Clta, Cmbl, Coa5, Cox18, Cox7a2l, Cp, Cpd, Cryab, Csde1, Csrp1, Ctbp1, Ctsh, Cxcl12, Cxxc5, Cyp2e1, Ddx27, Degs1, Dek, Dennd4c, Dpys, Dsp, Dstn, Eci3, Eef1b2, Eef1g,
Eef2, Egf, Eif4g2, Emcn, Epcam, Eps8, Esd, Etnk1, Fam120a, Fam20c, Fn3k, Fnbp4, G6pc1, Gabarap, Gga3, Ggh, Gk, Glul, Gstt3, H1f0, H2az2, Hao2, Hdac6, Hibadh, Hmga2,
Hmgb1, Hnrnpk, Hsbp1, Id2, Igfbp5, Immt, Ip6k1, Itm2c, Ivns1abp, Jade1, Kctd6, Kdelr1, Kifbp, Kmt5c, Lamp1, Larp4b, Ldha, Ldhb, Lmbrd1, LOC100910973, Ltbp4, Lyz2, Macroh2a1, Manba, Mcrip2,
Med25, Mesd, Mgat3, Mgat4b, Mgp, Mgst1, Mpnd, Mrfap1, Mrpl11, Mtarc2, Mtch2, Mtss1, Nap1l4, Ndrg1, Ndufb7, Nedd4, Nherf1, Nid2, Nit1, Nit2, Nlgn2, Nme2, Npc2, Nptn, Nudt4,
Ogt, Pabir1, Pbld1, Pck1, Pcolce, Pdia3, Pecr, Pex13, Pgm2, Pgrmc1, Plau, Plpp3, Pole4, Popdc2, Ppcs, Ppie, Ppp1r1a, Ppp2cb, Ppp2r1b, Prkar2a, Prph, Psat1, Psenen, Psmc4, Psmg1,
Ptgds, Pts, Pttg1ip, Rab29, Rack1, Rap1gap, Rarres2, Rbbp6, Rbpms2, Ren, Rere, Retsat, RGD1561181, RGD1565157, Rhcg, Rheb, Rhot1, Rida, Rnps1, Rpl23, Rpl29, Rpl32, Rps19, Rps3a, Rraga,
RT1-Da, RT1-DMb, Samm50, Sat2, Sdhb, Septin4, Sert1, Sf3b2, Shmt2, Sirt7, Slc17a5, Slc22a1, Slc22a12, Slc22a18, Slc25a3, Slc7a9, Smad5, Smpd1, Snn, Snx5, Sod1, Son, Spon1, Spp1, Spp2,
Sptbn1, Stard7, Sult1c2a, Dst, Sumo3, Swi5, Thap12, Timm21, Timm22, Tle2, Tmbim6, Tmed7, Tmed9, Tmem167b, Tmem183a, Tmlhe, Tnni3, Trnt1, Tsen34, Ube2z, Umod, Upb1, Uqcrh, Urgcp, Urod,
Usp47, Vdac2, Vps11, Wdfy1, Wdr13, Wls, Wsb2, Ybx1, Ybx3, Zc3h15-ps3, Zfp638

Gene list: Lincomycin-1200 mg/kg in CMC-Rat-Kidney-3d
